Set: KCNT2
Species: Homo sapiens
Database: Harmonizome dataset LINCS L1000 CMAP CRISPR Knockout Consensus Signatures
Description: potassium sodium-activated channel subfamily T member 2 (NCBI Entrez Gene Database, 343450)
Link: https://ncbi.nlm.nih.gov/gene/343450
Set type: gene perturbation
Association: gene-gene associations by differential expression of gene A following perturbation of gene B
Measurement: gene expression by L1000 assay

Increased expression (250):
PCNA, XIC, KRT14, RGCC, S100P, KRT6A, TM4SF1, FXYD3, PERP, ALDH1A1, HSPA1A, ABLIM1, COMP, KRT17, PEG3, KRT16, QPCT, AREG, PLS3, H2BC12, KANK1, MAP7, SIK1, IL32, NEAT1,
HOPX, SFRP4, LUM, ECM1, CCNA2, MFAP5, S100A2, SMAD7, LRRC15, FGFR3, KRT6B, LEF1, SORBS2, IRS2, TIMP3, SERPINB5, HMGCS2, TCTA, SPRR1B, RNF128, KLK10, AZGP1, POLR2D, OSBPL10, EGR1,
HTR2B, ATF3, DUSP1, KRT23, FERMT1, EGR2, CUX1, NR4A1, KRT18, CLIC3, CACNA2D2, KLF2, STK26, JUP, FOSB, POSTN, ARF4, PPL, SPRR2B, KRT5, IL1RN, NR4A2, DYNLL1, ITGA6, CD52,
SPRR3, DSP, STAM, KRT15, SPRR1A, GJA1, DOCK9, MAF, RAB11FIP1, AKAP9, EIF1AX, SMC1A, ITGAM, GADD45A, RGS1, CRCT1, GCH1, CXCL13, BTG3, ABCC1, SERPINA5, CTNND1, FOXO1, BTG2, DNAJA3,
CHAC1, CSTA, ANXA3, USP6NL, ITM2B, RARRES2, N4BP1, SCGB1D2, KLF4, TMEM230, FABP4, CXADR, DCN, COMT, ALB, COL5A2, KRT13, HSD17B6, PPP1R15A, NCF1C, SLC38A1, WT1, BTBD3, NEDD9, RAB38,
BGN, C5AR1, SGK1, YRDC, ZDHHC11, MEST, NDUFAF3, PLAT, HSPA6, F5, CDKN1A, RABGAP1L, MYL12B, EXT1, SNAI2, FMOD, MYO6, MBNL2, AKR1C2, CDH1, COBLL1, PLBD1, PTP4A1, PAWR, NMRK1,
EPB41L3, KDM6A, EDN1, DSG2, RNF19B, PPFIA1, IFRD1, THBS2, BIK, DSC2, GALNT1, PDGFC, H1-2, GASK1B, TBC1D4, IFI27, CCN2, S100A14, CEACAM6, SLPI, ATF7IP, ASS1, PUDP, PGBD5, AK1,
CTSV, MYH10, AEBP1, PCLAF, MAST4, AMOTL2, PRKCZ, DAB2, GPNMB, RNPS1, ABAT, NRIP1, PHLPP1, IRF6, CD55, COL10A1, EPCAM, MIR22HG, H2AC6, CHORDC1, EGFL6, RHOB, ACOT9, S100A12, RNF44,
PLCB4, SPRY1, HSPA2, SWAP70, PXDC1, TSPAN4, SERPINA1, PTPRA, OAT, CD46, ZFP36, TOX3, LAMP3, SCEL, TPPP3, COL11A1, TENM3, IL17RB, PIK3C2A, GLS, CCN5, LYPD3, PCSK6, PRELP, MET,
DIPK1A, SCGB2A1, RFTN1, CXCL10, MXRA5, DMAC2L, AKR1C1, YAP1, GPR137B, GOLM1, ID1, RNF6, STX3, TRIM29, KCTD5, DYNC1LI2, PHACTR2, SULT1C2, ORM1, CXCL11, VGLL4, APOA1, EMP1, MICAL2, TNFRSF21

Decreased expression (250):
RPS4Y1, LGALS1, PROM1, PUF60, KDM5D, ALCAM, CNPY3, CLU, EIF1AY, IGFBP5, TPBG, PWP1, MDK, EIF5A, GPM6A, ENO2, FERMT2, EMP3, SNAP25, ASRGL1, NPY1R, UBR7, RARRES1, EEF1D, HAT1,
CYBA, HEY1, PLCB1, STC1, PRKCB, ACTG2, FOXG1, UCP2, LAMP5, DDX3Y, NTS, ANXA6, NPY, TNC, CXCL12, DDAH2, RNH1, RGS10, ITM2C, TSEN2, CPVL, CEP15, C1orf54, SYNM, RNASE2,
ACAT2, CDC42, SLC15A2, NREP, ATG3, FASN, DDX10, HNRNPL, LGALS13, PSAP, NME4, STT3A, CRIP2, SELENOW, PLK1, FRZB, PTDSS1, DHRS9, COL4A5, ERBB4, PITPNC1, SYT1, IFT57, NRCAM, IGFBP4,
OLFM1, PDE9A, RTN2, CHRDL1, CFLAR, KRT19, HSD11B1, ZW10, SUB1, FBL, FBN2, GREM1, CFD, GLIPR1, CIAPIN1, CTNNAL1, CBR3, SPOCK1, TUBA1A, LIG1, VOPP1, IDH2, MAP2K6, APOD, CD1E,
FLNC, BMPR1A, BMP4, TFF1, NRGN, ACP3, FOXF1, ZBTB18, EFCAB11, LY6E, MFAP2, LMNB2, SACS, PLP1, LSM3, VTCN1, IL33, PCP4, BIRC5, CAMK2N1, LMO3, RAB40B, FLOT2, ASPH, ARMCX6,
SOX11, CD48, P4HB, RTN1, ACAT1, CXCL5, TIMM9, CSNK1E, ICMT, SERPINB6, CFH, RCAN1, CXCL14, DPY19L1, PRKCA, SLC4A4, PLAAT4, SLC39A4, PENK, RGS4, LMNB1, TPM2, DHRS3, TOR3A, ATP5F1D,
HSPA14, MKI67, CRIP1, CSRP2, RELN, PPP1R1A, TECR, SORBS3, BZW2, ADAM19, ATP2A3, EIF4B, CASP10, DCXR, PFDN5, HNRNPA0, APOC2, BLTP2, SCD5, AKR7A2, ACKR1, VPS51, AXL, MEIS2, APOC1,
BAD, TESC, ELK3, LY86, PIP, OLFM4, MCUB, ADORA2B, PIMREG, FAM107A, PKIA, REG1B, SLC25A37, CTSG, PAPPA, PSMC3, BST2, ADRA2A, ANGPTL4, NPM3, UBE2S, NFIB, ACTC1, ARL3, LSM5,
TNFAIP8, FCGBP, SIGIRR, HMG20B, RPL36, KMT2A, CASP7, CDKN1B, GAP43, GGCT, SPC25, CD300A, SEC61A1, MCTP1, LSM2, ST14, MYO1C, WNT5A, CD99, SLC2A4RG, DLG5, SMYD3, GRINA, DES, ARPC4,
POLR2I, DPAGT1, BCL7C, ERAP2, EI24, AP2S1, AQP1, ATP5MC2, HAS2, PSRC1, CASP2, NLGN4X, REG3A, NIBAN1, PCCA, NOTCH3, ABHD10, C1QL1, OLFML3, SLCO2A1, SREBF1, ILKAP, SLC37A4, RPS6KA1, SLC35A5
